# gliquidone-3126

Organism: Homo sapiens
Source: Harmonizome dataset CMAP Signatures of Differentially Expressed Genes for Small Molecules
Set type: small molecule perturbation
Association: gene-small molecule associations by differential expression of gene following small molecule perturbation
Measurement: gene expression by microarray

Increased expression (98):
LSM4, ZFHX3, PHLDA1, KCNG1, CBFA2T2, ALDH1L1, AKAP8L, EXPH5, MUC1, PTPRM, OPRL1, CCL22, RECQL5, ACO2, IGHG1, EPHB4, C11orf16, TFAP2A, PCGF2, CCDC71, BLZF1, CRIM1, TRIM49, HTR1E, ITPKA,
TEF, KRTAP4-7, CCDC181, ZNF440, MPZL1, PLA2G4C, MAPK8IP2, FLT1, ADAM28, HSPA2, ALG12, CCL16, SLC11A1, TRIM48, LPAL2, DNMT3A, RCN3, CBLIF, ATP2B2, HTR5A, COL3A1, PELO, FOLH1B, CAT, ZXDB,
AAGAB, ITPR3, VCX2, IGL, IL12RB1, PCDHGA8, AFF3, CIB2, MAN1A2, GNA11, ATP10B, AMPH, KAZALD1, THBS1, KLHL36, DMP1, FBXO31, SGCD, IFITM1, TRGV5, MTARC2, PRO2964, NFATC1, MERTK, MAP1A,
SLCO4C1, AGMAT, IFT27, GYPB, SERPINH1, LRCH4, A4GNT, MYO3A, MZF1, LTBP2, PKD1L1-AS1, STMN1, IL10, ABCD1, FN1, ARID1A, RHBDF2, APBA3, HAO2, PIK3C3, DRC4, SLC39A9, AIRE

Decreased expression (99):
ACP3 ACP6 ADAMDEC1 ADAMTS1 AKTIP AMT APBB1IP ASPN ATG10 BANK1 BSPRY C11orf68 CBR3 CDK3 CDR2L CENPO CNTLN COPG2IT1 CORO2A CORT CSF1R DGKG DNAJB2 DNMBP DUSP8
ECI2 ELP6 ELSPBP1 ERN2 FGF9 FOXO4 GAA GLRA1 GNRH1 GPX2 GRIP2 H2BC10 H3C8 H4C4 IFI6 INF2 IQSEC2 IRF8 KCNS1 KDM5C KIT LILRA6 LIMD2 LINC00216 LOC390998
LRRC20 LSM14B MAGEH1 MED9 MRPL44 MTNAP1 MUL1 MYBPH NCS1 NOD2 NXPH4 OR7E156P P2RY1 PCDHGA10 PFKFB4 PKIG PKN1 PLCB3 POM121 POMGNT1 POMZP3 RHOBTB1 RNF121 RNF25 SALL2
SETD1A SIRT6 SLC10A3 SLC12A8 SLC12A9 SLC68A1 SLFN12 STAT5A TBC1D19 TEDC2 TESK1 TIGD6 TMEM254 TONSL TUBA3C UBTD1 VNN1 ZNF185 ZNF226 ZNF234 ZNF528 ZNF76 ZNF778 ZNF816
